Organism: Homo sapiens
Source: Enrichr library LINCS L1000 Chem Pert Consensus Sigs
Set type: genes differentially expressed after treatment with a drug or compound
Resource: https://maayanlab.cloud/sigcom-lincs/#/Download

Up-regulated or higher (245):
CALCA RET APOC1 IMPA2 TRIO GABRE WFS1 SLC19A2 MIS18BP1 PSMD10 CHL1 SLCO4A1 HSPA9 RFX5 ZFC3H1 ANKRD10 TGFBI LRRC17 SEPHS1 ALDH3A2 CLIC5 TBC1D8 GSTA4 MRPS2 ZNF248
HGSNAT MLPH CALML5 CD9 CBFB HSPA1A PDE10A TIA1 DPP4 FGG TPP1 SPP1 SERINC5 UBL3 ITGB7 RAG1 GAS1 RPS4Y1 SIGLEC15 TMEM100 RDH11 USO1 COL5A1 NNMT FN1
PRKCA TMEM165 PPP4R3A PIKFYVE DEPTOR AKR1B10 LGR5 OGN PCP4 DTX4 ATRX SLC7A11 MYO5C NAA15 FGL1 TCF7L2 RTL8C MSLN STIP1 DAPK1 VGLL3 PCMTD2 ANKRD17 FARP1 ALOX5
DPYD SLF2 OTUD3 VAMP1 PDZRN3 ACLY SLC6A14 HSPH1 MUC5B COPS7A GALNT2 PNN AHNAK2 SFTPB MYBPC1 DESI1 MUC16 SERPINB4 IGFBP5 WASHC4 UXS1 TOP2B LAMC1 ARGLU1 COLEC12
KIF5B GSAP OXA1L TGM2 LMO3 TRIM37 PFN2 LRRC8B OGT TRAPPC3 TACSTD2 PTMS NPC2 ID2 CDH11 CDK2AP1 RBFOX2 KDELR2 HSPA8 SH3GLB2 USP7 IGFBP4 NSDHL SLC1A3 PI3
LRPPRC UGCG ACYP1 AHNAK TRIM29 NEDD4 ENTPD4 MFSD12 BMI1 IPO5 CTSK AGAP1 CANX HNRNPA3 INSIG1 ST6GAL1 LIMCH1 SCAF4 NFATC3 CD55 IDI1 HADHB ATP1A1 RALBP1 AHCYL1
CD69 SOX11 LUM COL4A2 HMG20B EPS15 IRS2 LEF1 TNS3 PAEP PDGFRL SORD ACACA LUC7L3 MMP12 PNISR HP SERPINH1 DHCR24 DDX3X SUB1 TBC1D4 SCD ACSL3 S100A7
FGA UGDH SPTBN1 DPYSL2 SRRM2 CCL20 SERPINB9 ANKRD36 SRSF1 CHI3L1 FADS2 NR2F1 LMAN1 CNN3 PANK3 PAPSS1 FMOD SQLE OSBPL3 ENO2 METTL3 PDE4DIP STAT1 TOX3 POU2AF1
MTUS1 YBX3 GNAS OSMR GAS2 RCBTB1 CYFIP1 ANXA5 IGHMBP2 EEF1D THAP11 CHD9 ABCC4 KLK6 PBX3 FXYD5 PTP4A2 HMGCS1 SKP2 EML4 CTNND1 FGB ALB PRKCB NOTCH2
GABBR1 SEC24D COL5A2 OPN3 TJP2 CDK19 LRIG1 TARDBP LRRC59 DUSP4 SRSF5 BTAF1 APOA2 FUBP1 PRDX1 EMP3 MYC UTRN HERC1 ATP2B4

Down-regulated or lower (244):
ACKR1, ACKR3, ACTA2, ACTG2, ADAMTS1, ADAT1, ADIRF, ADM, ADO, AHSP, AK4, ALAS2, ALDH1A3, AQP1, ARHGEF40, ARNT2, AUTS2, BAG6, BEX3, BEX4, BPHL, BTNL8, BUD23, BUD31, CA12,
CA2, CASP1, CASP2, CCDC85B, CCL19, CCR7, CD96, CDC42, CES2, CFD, CFH, CHGB, CIB1, CLCA1, CLEC3B, CLU, CNOT4, CNPY3, COCH, CPE, CRELD2, CREM, CRYAB, CST3, CST4,
CSTA, CTDSP2, CTNNB1, CTSZ, CXADR, CXCL12, CYFIP2, CYREN, DDIT3, DHRS9, DIAPH1, DKK1, DYNLT1, EAPP, EDN1, EGR1, EIF5A, ENPP2, EPCAM, ERAP2, FBXO11, FEZ1, FGFR3, FMO2, FOLR1,
FOSB, FOSL1, FPGS, FST, FXYD2, FXYD6, GALNT6, GBA3, GJA1, GMDS, GPM6A, GPR65, GPX3, GRB7, GSTM3, GTF2H5, GYPC, HBB, HBD, HDDC2, HEY1, HIP1, HNRNPL, HSD11B2, ID1,
ID4, IFI27, IFI6, IFIT1, IFITM1, IGFBP2, IGFBP6, IL1A, IL7R, ILK, ING3, INHBA, INSM1, IRF6, IRF7, ISG15, ITPRID2, JAG1, JOSD1, KCNJ15, KCNJ16, KLF10, KLF7, KLRB1, KRT19,
KRT5, LAGE3, LAMP3, LAP3, LGALS3, LSM5, LYL1, MAMLD1, MAOA, MAPK13, MATN2, MCAM, ME2, MED28, MGAM, MGLL, MGP, MLF1, MPO, MR1, MRPL39, MT1F, MT1G, MT1HL1, MT1M,
MT1X, MT2A, MUC2, MYH11, NAT1, NDUFB5, NELFE, NGRN, NKX3-1, NVL, OGDHL, OLFM4, P2RY13, PBLD, PCK1, PDCD4, PDE9A, PHLDA1, PIGB, PIP, PIP4K2C, PLGRKT, PNMA8A, POLR2G, POMZP3,
PRAME, PRDX2, PRPF4, PRSS21, PTHLH, QDPR, RALGDS, RAMP3, RBBP8, RBP1, REXO5, RFC2, RFNG, RNASEH2A, RNF4, RNF5, RPS5, RRAGD, RTP4, SCGB1A1, SDC4, SELENBP1, SELENOP, SELENOW, SERPINA3,
SLC22A4, SLC26A2, SLC35G2, SLC37A4, SLC39A8, SLC3A1, SLC4A1, SLC6A8, SMARCA1, SNAP25, SNCA, SORBS3, SPINK2, SPINT2, SRPX, STK17A, STXBP2, TCF7, TDP2, TENT5A, TESC, TFDP2, TFPI2, TGFA, TKTL1,
TMBIM4, TNFRSF25, TNFSF10, TNIP1, TOR3A, TP63, TPD52L1, TSPAN1, TSPAN7, TUBB2A, UCHL1, VWF, ZDHHC4, ZG16, ZIC1, ZNF134, ZNF331, ZNF721, ZSCAN18

Gene list: 4-AMINODIPHENYL
